Organism: Homo sapiens
Source: BioGRID ORCS
Library: Human CRISPR Library v.1.1 (CRISPRn, knockout, Cas9)
Format: Pool, negative selection
Genes scored: 17995
Analysis: BAGEL
Hit criterion: Score.1 (Bayes Factor) > 0.0
Study: Behan FM (2019), PMID 30971826

Hits (1577):
LCE1E LSM3 RPL31 STRAP PMPCB NCBP1 RPL27A POLR2F ATP6V1C1 RBMX SNRPD1 SEC13 MED20 HMGCS1 PRPF19 RPL17 BUB3 PPP4C KAT8 YARS1 UBL5 UBE2I UBA52 TOP2A THOC2
TBC1D3F SRSF3 SRP54 SRP19 SPC24 SNRPG SNRPE SNRPD3 SNRPA1 SMU1 SMC4 SF3B5 SF3B3 SF1 SARS1 RRM1 RPSA RPS8 RPS7 RPS4X RPS3 RPS28 RPS23 RPS20 RPS19
RPS18 RPS15A RPS15 RPL5 RPL37A RPL34 RPL32 RPL30 RPL3 RPL26 RPL24 RPL22 RPL19 RPL18A RPL15 RPA3 RGPD6 RCC1 RAN PSMD2 PSMB4 PSMB3 PSMA6 PRPF38A PPWD1
POLR2A POLD1 PHF5A NUBP1 NPIPA5 NEDD8 CIAO3 MYC MFAP1 MED11 MCM2 KIF23 KIF11 IPO13 IMP3 IARS1 H2BC7 H2BC3 GTPBP4 GSPT1 GINS1 FAM86B1 ESPL1 ERH EIF3A
EIF1AX EEF1A1 DTL DHDDS DARS1 CSE1L INTS11 CKAP5 CDC7 CDC27 CDC16 BCL2L2-PABPN1 BANF1 AURKB ATP6V0C ABCE1 RPS16 MAK16 WDR33 CDK9 CNOT3 RPL23 NCBP2 RANGAP1 INTS9
PSMA7 PRC1 TINF2 PCNA CCNK RUVBL2 EIF4A1 PGD RPS21 POLR3B EEF2 TONSL POLR2B TSLIG1 ATP6V1A U2AF1 SBDS CDC37 DDX56 POLR3A IPO11 DTYMK MARS1 TICRR DBF4
MED6 ATP6V0D1 COPB1 SKP1 MAD2L1 HNRNPL SEC61A1 PSMA2 SNU13 RFC5 CDT1 PSMC2 MED14 HSPA9 NUTF2 CPSF3 PUF60 PLK1 CDK1 NOP58 CLP1 KIF18A ISY1-RAB43 PRIM1 HNRNPK
EIF3F SF3B6 SF3A3 PSMD6 CCT3 FAU NAA50 PHB2 CENPM WEE1 POLR2C DBR1 ANAPC10 COPB2 RPL13 PRELID3B SRSF7 SS18L2 EIF4A3 SRSF1 YRDC RRN3 SOD1 RPS12 BIRC5
SNRPF COPS5 HINFP CDC20 SPC25 MDN1 PSMB2 POLR1F SNW1 RPL12 PRELID1 BCL2L1 XAB2 PSMA5 LSM2 PMF1 RPA2 RPLP1 RPL7A OGT RACK1 RPL21 HSPE1 NSF POP5
PSMA3 EPRS1 GINS4 TUBGCP4 NAPA PSMD11 MAT2A SPOUT1 PNN RPL11 PRPF4 PPP1R8 CDC23 UBTF RHOQ SUPT6H HAUS3 GTF2E2 PSMC3 RPS11 AP2M1 KANSL2 PYROXD1 MTBP VCP
CHAF1B ILF3 DDB1 PWP2 CCT6A RBX1 PAFAH1B1 RBBP4 GPN2 TRNT1 DNM2 VPS28 MED18 DHX37 CRNKL1 TPX2 TUBA1B GINS2 TOP3A RPL36A PDCD7 TRAPPC3 LSM7 EIF3B WDR77
GTF2E1 HEATR1 PPIAL4G VPS25 FBXO5 LSM4 ZBTB11 CCT4 PHAX SART3 PMF1-BGLAP SSU72 EFL1 VARS1 PHB1 RPS25 PKMYT1 ACTL6A HAUS4 LSM5 DMAP1 TCP1 POLR2G ERVW-1 DHX9
SNRNP25 ARL2 INTS6 ELL STX4 ANKLE2 ALG1L1P DNMT1 GMPS TTC1 DONSON UTP6 CHMP2A NPLOC4 NRF1 TSR2 DDX49 GPKOW UFD1 MCM7 PPAN QARS1 SRSF2 IGBP1 AARS1
POLR3H XRCC6 ARIH1 RPL7 RPL36 PRPF31 MCM3AP PSMB5 RPL7L1 EXOSC3 CIAO2B RPS5 POLR2H EIF3D PSMA1 THOC3 MIS12 SACM1L SLC4A7 RPLP0 GET3 DYNC1I2 SOD2 TIMM13 CCNH
PCBP1 NCAPG ATP6V1B2 SRP68 POU5F1B POLR2E SF3B4 NARS1 RPAP1 GOSR2 AQR PPP1R12A CENPK RPL6 COPS6 NUP88 FARSB TOPBP1 RBBP6 PREB RBM14 ACO2 RRP9 ERBB2 GTF2B
NAT10 EIF2B5 TRAPPC8 RPL8 RPA1 RSL24D1 POLR3E PAM16 POLD2 TRA2B TUBB GUK1 KIN NSL1 GEMIN5 PPP1R10 LYRM4 DYNLRB1 NRDE2 ATP2A2 PRPF38B DDX54 SUPT16H NOP16 ECT2
HAUS1 GTF2A2 RIOK1 PSMD12 RBMXL1 SRBD1 UPF2 EIF5A TAF1 MED27 ABCB7 ANAPC1 KIF20A NUP85 DHX8 NIFK EIF2S3 RPL10A VDAC1 DUT LAS1L FDX2 PRPF8 WDR43 RHEB
USP39 CDC45 USP17L5 EXOSC7 PGAM4 SLU7 CWC22 ATR DKC1 CTDP1 ZPR1 RPS14 ZBTB35 RAD51 CCNA2 NUP133 TUBGCP2 HAUS6 RFC4 ZCCHC9 TRIAP1 CHEK1 POP1 PCID2 BRF2
TUBG1 ADSL UTP4 MAD2L2 PSMD3 MAPRE1 YBX1 SMNDC1 CCT8 PRMT1 RRS1 UBE2M DDX47 COPS8 WDR75 SF3B2 TTC27 U2AF2 PPIA THOC5 TUBGCP6 RPLP2 CLTC SUGP1 MTREX
COPE LARS1 ZMAT2 RPP38 RRM2 BRIX1 KARS1 DAD1 NPAT NOL9 EFTUD2 AKIRIN2 RRP12 EXOSC4 HARS1 ATP6V1E1 EAPP LSM11 COPZ1 EIF2B4 XPO1 EXOSC6 RSL1D1 RPS27A SNRPD2
PPIL2 SYMPK EXOSC9 TUT1 DDOST RTCB HCFC1 BYSL MASTL INTS2 EIF1 PSMB1 DHX15 POLR2K GPN1 RACGAP1 MED22 CDC5L DHX16 CPSF2 COPA GMNN RNMT NEDD1 UTP15
STXBP3 SAE1 EIF2B2 RPS24 FIP1L1 MED4 TFRC TANGO6 NCAPD2 H2AC14 ISY1 EIF3E RUVBL1 INTS4 RTEL1 WDR70 RPL18 H2BC9 CARS1 PPP1R11 DHFR CENPN UROD MED28 HAUS5
H2BC4 NOP56 ATP1A1 SEM1 EIF3I TXNL4A RPL14 PPP1CB NUF2 NUDT21 DDX10 CDC123 YJU2 SNRNP200 WDR82 PDCD11 ERCC3 VIRMA RFC3 CFLAR MCM5 SDE2 FPGS PTPN23 UPF1
TARS1 SF3A2 PSMD13 AP2S1 TNPO3 SNAPC2 LUC7L3 POLR3K RPL38 FARSA CPSF1 MCRS1 SPCS3 SFPQ NUP160 ATP6AP2 CENATAC WARS1 RPS9 CCT2 PSMC6 PSMC1 PSMD14 DDX3X SCFD1
ERCC2 RPL13A RARS1 EXOSC2 NOL8 ISCU RPS13 RAB10 SEH1L ABT1 CENPW POLR2L POLE RAE1 TFIP11 SNAPC3 CMTR1 VRK1 RPL23A AFG2B AK6 POLR2D ACTR2 RPF2 MMS22L
DIMT1 PABPN1 PRMT5 GNL3 MED31 DDX20 TAF6 TUBGCP5 PCF11 IMP4 PSMB7 EIF2S2 RIOK2 COPS2 RBM17 TIMELESS TFDP1 ADSS2 RPL4 CLSPN MCM4 ANAPC4 UBAP1 AAMP PPIL4
RFC2 BRF1 POLA2 LIN52 SNRNP40 WDR18 EIF3G NIP7 ANAPC5 PSMB6 ATP6V1D UBA1 SAP18 GGTLC2 ANAPC2 EIF2B3 IFITM3 POLE2 EIF6 POLR3F SSRP1 KPNB1 PFDN6 PSMG4 CRCP
ACTR10 TPR NUS1 DSN1 MCM6 SMC1A ETF1 SRSF10 CCT7 TAF12 EEF1B2 RPF1 GTF2F1 MTOR CHORDC1 NOL10 ACIN1 WTAP TBCD KRR1 POLR1B HNRNPH1 NUBP2 RPS6 HAUS7
TSG101 NMD3 ORC6 AFG2A RCL1 RPAIN CHCHD4 BRD4 INTS8 LTV1 SUPT5H NVL NOB1 GTF2H4 POLR1C WDR46 VPS16 NSA2 PSMA4 SENP6 SPDL1 DHFR2 UTP20 GNB1L SNRPB
RGPD2 RNPS1 GEMIN4 MZT1 NAA38 TACC3 NOP14 POLD3 CSTF3 RPL35 SFSWAP RNF113A NUP214 ATP6V1G1 H2AC17 SEC61G SRSF11 ZNHIT2 NKAP BUD23 WDR36 SNUPN CHAF1A POLA1 MAX
CSNK1A1 MYBL2 NOL6 KRTAP5-10 ENY2 CIAPIN1 TIMM44 TERF1 EIF3M SNAPC1 GARS1 SLC25A3 RASA4 RPL27 TAF1C SDAD1 CHERP NOL7 DYNC1H1 CENPC BUD31 TELO2 WDR3 NDUFB9 SNAPC4
SDHC CTNNBL1 SAP30BP PLGLB2 GTF2H2C RBBP5 TUBA1C FECH SNRNP27 THG1L PFDN2 USPL1 PTTG1 HMGCR UBA2 NUDC TVP23C-CDRT4 UBE2C CDC26 PSMG3 GNL3L PIK3CA RNGTT TUBGCP3 HAUS8
U2SURP DDX18 CAPZB RABGGTB PAK1IP1 EIF4E SF3A1 GINS3 SNRNP35 RNF20 TRPM7 SMC2 LSM12 NUP107 PRPF40A NHP2 TRMT112 EIF4G2 NLE1 GEMIN7 NOC2L MPHOSPH10 EBNA1BP2 BMS1 POTEJ
GRPEL1 HNRNPU PRAMEF6 GBF1 YKT6 SMC3 WDR1 SIN3A NCAPH H2BC15 PES1 YJU2B TRRAP ALG11 XRN2 EIF2S1 FCF1 XRCC5 PISD TIMM10 INCENP ARCN1 MED9 DNAJC9 GOLGA6A
KRTAP5-6 ORC1 NOPCHAP1 USP5 RPP14 DHX33 NRBP1 ZNF705D MCM10 GEMIN8 POT1 CENPA RRP1 MEPCE TAF1B GPS1 CDK7 FAM32A TMA16 GTF2F2 YAE1 BCLAF1 THAP1 RPS10 PLK4
LONP1 PRAC1 LSG1 NUP155 NDUFB3 ECD CRCT1 PNO1 IDH3A DNAJC17 EXOSC8 TPT1 COX17 SGO1 AMD1 TRAPPC1 RPP30 NDC80 ESS2 ATP6V1H RTRAF FKBP1A MCM3 TSEN2 SRPRB
URI1 PRPF18 AHCTF1 DPPA3 PSMC5 UXT PPIE TSR1 ABCF1 DDX41 ZNG1A KRTAP4-11 NAA20 MFN2 CRIPTO RPTOR SRCAP NUP50 VPS18 USP10 SON DSCR4 PELP1 NACA KANSL1
EIF1AD GTF3C1 SPRTN TADA2B SMS CPSF6 KIF4A TRIM49D1 MED30 ZNF830 BCAS2 PLRG1 DNTTIP2 ZRSR2 POLR1A USP37 CLNS1A EIF3J RPS2 ZWINT RNF4 THOC7 MRPL34 ZNF335 NOC4L
ATP6AP1 DDX46 RPL35A TRAPPC5 ICE1 EP400 DDX51 KRTAP12-4 GART RBM19 PRP4K INTS5 WDR5 KRTAP21-1 RRP36 PRAMEF5 DHX36 KATNB1 CEBPZ COPS4 FBXW11 NAA10 RAMAC MED21 SCAP
RNPC3 SRP9 PDPK1 CCT5 TOP1 HNRNPC ARPC3 NADK UBB CACTIN EIF3CL CCDC59 CTCF CDCA2 ATP5MG ELOC ZNG1C HJURP SNAPC5 GNL2 SAMM50 GGTLC1 LCE1F GABPA INTS7
SMARCE1 ABHD17A ATRIP LSM10 NDOR1 NGDN TTK SART1 SGF29 WDHD1 ZNF407 MED10 YY1 SRPRA RRP7A CRLS1 KRTAP5-11 ATP6V1F MCPH1 SNRPC MIS18BP1 CLASRP CENPE SPRR1B NRAS
AFG3L2 OTOP1 CSNK2B USP7 SKP2 BCCIP TRIM37 FTSJ3 CTR9 PMPCA PPP1R7 RMI1 UBE2V1 CHMP6 PAXBP1 POTEM CTAGE9 GTF3C4 SYNCRIP EXOSC5 GTF2A1 PKM POP4 EIF4G1 POMP
TAF7 GAK PGGT1B ATP5F1A FDPS H3-4 PTPN11 HGS RAD51C 729574 LIN9 LETM1 ADAR AIRIM TBL3 CENPI ATXN10 INTS1 TSLIG3B SMG1 DDX42 RMP64 NOP9 ATP6V0B SLC25A38
EIF5 NOC3L PPP1R2 ASCC3 BOP1 RBM8A PGAM1 HMGA1 RPAP2 SRRT NFYB CDIN1 TTF1 OGDH CAP1 DNAJA1 H2BC13 DCTN5 DDX27 THAP5 WDR7 NFS1 CMC1 DDX1 NOP10
MED17 CCND1 GZMA SNRNP70 PSMD1 RPP40 CHMP7 PWP1 POU5F1 SRP14 DDX24 GPN3 PDCL2 FSAF1 TRAPPC11 RBM39 SMARCB1 SSX4 CFAP298 KRTAP4-8 VPS37A WDR24 PPP4R2 PSMC4 EIF5AL1
ARMC7 CDC73 NMT1 TCERG1 PSMD4 LSM6 JMJD6 CDAN1 ARMC10 BTF3 H2BC6 THOC1 LCE1A NUP205 H2BC11 CHD4 PCYT1A DCTN3 MRGBP CMPK1 UTP25 UBE2L3 BUB1 AATF LGALS9C
POLR3C TAF2 E4F1 RPL36AL DOHH ZBTB17 KRTAP9-4 H3C13 TEX10 ZNF492 UTP11 TIPIN NPM1 RBBP8 LCE2C KANSL3 SNRPB2 COXFA4 MED7 NDUFA8 RHOA IPO7 SPDYE1 ALYREF RTF2
REM1 PRRC2C SVBP HNRNPA1 SLC25A5 DUXA GEMIN6 DCTN6 PRPF6 SRSF6 WDR12 KRTAP4-7 MMS19 EIF3C TRAPPC2 IST1 TAF10 TAFAZZIN RRAGA CCNC TOMM40 EGR2 ELAC2 ISG20L2 H2BC12
SBNO1 FOXM1 DDX52 DCTN2 CENPL UQCR10 IARS2 FRG2C ADH5 POP7 ZMAT5 WAC TMEM183A USP8 UBR4 H2AC12 RBMX2 BET1 CENPT NFYC RPE ALDOA PTP4A1 PSMG2 ANLN
PIN4 DGCR8 SPRR2G TUBG2 NELFB DDX6 BUB1B PDSS1 TOE1 POLR1H KLF5 RABGGTA AKR1B15 UBA3 RFC1 KRTAP4-2 MPRIP CNTNAP3B CXCL2 PCM1 ACTG1 MAFG ANAPC11 BAP1 RB1CC1
SKA2 NUP153 RMP24 SETD1A CAD PSMD7 KAT2A DDX21 BRD8 UBE2S NOP2 NELFE PCBP2 MED29 BANP DNAJC8 SHC1 CDCA8 YIPF5 GTF3C2 CCNB1 QRSL1 LGALS9 TKT NELFCD
POLR2I NOL12 ZNF207 RAP1B RTF1 DDX23 FNTA TTI1 TADA3 BRAT1 CFAP20 H2AC6 EEF2KMT FCGR1BP AZIN1 NASP SSB EEF1G RPRD1B TMEM92 RBM22 METTL16 NUP54 PDRG1 BUD13
COQ4 CPSF4 MED12 ATP5PB NOL11 RALBP1 H2BC8 SPCS2 ALG2 NDUFAF1 CNOT4 XCL1 AMY1B GTF3C3 VMP1 GLRX3 GLE1 PTTG2 VMA12 SLC35B1 WBP11 ST3GAL1 CDCA5 PTMA CINP
SLC7A6OS H2AJ TMEM167A SLBP SUCLA2 INTS3 RBM25 GTF2H1 BAK1 PPAN-P2RY11 H3C14 HMGB3 COX7B LAMTOR3 MRPL37 LCE2D NUP98 MED8 HDAC3 STARD7 GOT2 BOLA3 SCGB1C1 TXNL4B CTAG1B
INO80 CLDND2 RAC1 ZNF479 NUP93 ALG10B SMC5 UBE2D3 HIGD2A DENND10 CTDSPL2 BRI3BP RBM42 CYB5R4 TTF2 ZNF285 PRB1 CDK12 EIF1AY CEP192 SFTA2 EWSR1 PRR13 C12orf75 FAM91A1
HAP1 CCDC174 SSX2 GAPDH ZNF212 CNOT9 UBE2NL RLIM SEC16A FAM204A VPS35 AKTIP SNRNP48 COX19 MRPL4 HTATSF1 PFN1 CAMLG DNAJA3 MAP1LC3B WDR73 KIAA2013 TRMT10C TTI2 NAA15
PIK3C3 RANBP3 VCY DEFB114 SRFBP1 ENSA FABP5 TOMM22 GRAP MRPS22 CEP55 RPAP3 ATXN2L GMPPB CDK5RAP3 ITM2B CDC40 PPRC1 WBP1 LMNB1 NAA25 SF3B1 TARDBP PPP1R15B TGS1
CDC25B MYL12A FAR2 ASIC1 KRT86 PYURF INTS12 HSP90B1 TGFBR1 NOTCH2NLA KRTAP5-8 ATP5PD DRD5 TAF5 NUFIP1 CCDC144A BCL2L12 PA2G4 CSTF2 SCG5 EXOC3 HYDIN TXN MYBBP1A SMG6
ANKRD34B ORMDL2 RAD17 YWHAE ZRANB2 NAPG TIPRL BRI3 BORA FANCM UQCRFS1 IER3IP1 FAM168A KAT5 COX6A1 VPS52 LIMS3 KRTAP10-3 HNRNPM ZFR BTF3L4 DIDO1 TPI1 KIF18B ATP5PF
OIP5 ZNF486 RRP15 COX10 TMEM258 SUDS3 H2AC16 UQCRQ ILF2 HSPA8 ABRAXAS1 BNIP3 VCF2 TAF1A NSMCE4A MRTO4 DR1 MRPL17 CIAO1 ICE2 RBM6 SMIM3 KCMF1 CIAO2A RABL2A
TLK2 NDUFA6 TMEM242 RBM10 HYOU1 ACTR3C LCE6A CNTN1 CTPS1 KRTAP19-6 KCNJ3 ERBB3 CELSR2 PIGC SLC2A1 CWC25 NUMA1 PGK1 MED26 TIMCC CHCHD3 SMC6 DAP3 XRCC3 WAPL
IDI1 ARPP19 MCMBP SKA1 UQCRC1 ATP5F1C STX18 ATP5MC1 HSPA5 UQCR11 KIAA1143 TMEM216 ABCF2 PNPT1 PRKACG YTHDC1 IREB2 TIGD4 TNNC2 VTI1B NDUFB6 LCE5A PTMS HSPD1 ZNF705G
UTP23 CYCS PRKRA MRPL36 CSTF1 SEC61B XPOT AK2 FBLIM1 RFK NDUFA13 PRAMEF11 PCNP ZNF468 WDR25 KISS1 TSHB DEXI GTF2IRD2B TTC19 SOFU1 ATL2 MRPS17 RWDD4 AARS2
IK SUGT1

Screen: Cell-essential genes in NCI-H2170
Genes with a Scaled Bayesian Factor (BF) greater than 0 were identified as fitness genes (hits) for this cell line in this CRISPR screen. The modified BAGEL analysis computed gene-level BFs by the sgRNAs by averaging them instead of summing them. A 5% FDR threshold was used.
Cells: NCI-H2170 (Lung Squamous Cell Carcinoma Cell Line)
Setup: Timecourse, 14 Days
Phenotype: cell proliferation
